LJP007 HEPG2 24H-AT7867-10
Homo sapiens, Enrichr library LINCS L1000 Chem Pert

Set type: genes differentially expressed after treatment with a drug or compound
Resource: https://clue.io/

Up-regulated or higher (39):
ENO2, GPX2, DST, LRP10, PLEKHB1, ACACA, SOX9, NUPR1, APOD, TSKU, ADD3, OAT, ALDH1A1, DMTF1, FHL1, RAB4A, FDFT1, ERBB3, CRISP3, SQSTM1, SFRP4, NAP1L3, MUC5B, ALDOC, AKR1B10,
STK39, GMDS, AHCYL1, BHLHE41, AKR1C3, CAPN3, STC2, EFEMP1, AKR1C1, UGT2B28, COL16A1, ATP6V0E2, AKR1C2, CEACAM6

Down-regulated or lower (14):
- GGH (gamma-glutamyl hydrolase)
- MT1F (metallothionein 1F)
- MICAL2 (microtubule associated monooxygenase, calponin and LIM domain containing 2)
- RGCC (regulator of cell cycle)
- ADIRF (adipogenesis regulatory factor)
- IFI27 (interferon alpha inducible protein 27)
- PXDN (peroxidasin)
- MT1E (metallothionein 1E)
- TARP (TCR gamma alternate reading frame protein)
- PRPF4 (pre-mRNA splicing tri-snRNP complex factor PRPF4)
- LOC100505650
- MAGEA3 (MAGE family member A3)
- PCP4 (Purkinje cell protein 4)
- NPY1R (neuropeptide Y receptor Y1)
